Acetohexamide_A-427
Homo sapiens, Harmonizome dataset Tahoe Therapeutics Tahoe 100M Perturbation Atlas

Acetohexamide perturbation in A-427 cell line (Tahoe Therapeutics)

Set type: drug perturbation
Association: gene-drug perturbation associations by differential expression of gene following drug perturbation
Measurement: gene expression by RNA-seq

Increased expression (100):
SEMA3A NLGN1 PDE4D SLC2A3 HMGA2 PCDH7 ALDH1A1 MMP12 CELF2 DCBLD2 SEMA3C HIVEP2 ATP11A NFAT5 ANKS1B AHNAK ZSWIM6 TXNRD1 TENM3 DST MED13L YAP1 PPP6R3 HERC4 HNRNPA2B1
TEAD1 RPL19 ZNF638 TRIO CRIM1 ZBTB20 GPHN ERC1 MARCHF4 BIRC3 RERE CMIP TMCC1 RPLP1 ASPH RIMS2 INTS6 RPL35A CTNNA1 IMMP2L MPG EZR RPL23 EXOC6B DPYD
FTL RPS23 NEBL AGAP1 RPS29 TGM2 PTK2 NIPBL EFNA5 NR5A2 EEF1A1 EGFR AKAP12 PARD3 CCN2 RPL3 HSPA8 POLR2A TMSB10 LARP4B OXR1 FHIT PITPNC1 FBXL17 RPL4
EIF1 SPATS2 NEK7 SETD5 RPL13A MYH9 KMT2E ARID1B SYT1 CXADR RPS6 DLGAP1 CEP112 FNDC3B TBCA NRXN3 MAP4 ZFAND3 LUC7L3 PIK3CA USP9X AKT3 KLC1 SPTBN1 SMYD3

Decreased expression (100):
HSP90AA1, GAPDH, TPI1, TUBA1B, MYL12B, ACTG1, LDHA, SCD, HSPD1, PABPC1, TOP2A, HMGA1, KRR1, KIF18B, MDM2, EGR1, LDHB, SMURF2, RPLP0, HSP90AB1, POTEF, TUBA1C, PFN1, ERO1A, SMC4,
GARS1, SERPINB2, CBX3, LOC102724023, RAB7A, PA2G4, H3-3B, EIF4A1, CENPF, PRDX1, RBM3, HDGF, KPNB1, VIM, LRPPRC, NAV3, UBE2D2, MAP1B, BNIP3L, GNB4, TOMM20, SERBP1, SET, ATAD2, TMEM41B,
TFPI, RPS24, PSMA7, TMEM123, TNFRSF10B, NUCKS1, MYADM, RPL26, TUBB, ARPC1B, PPIA, NDC80, IFIH1, RTN4, HNRNPL, BLZF1, TCERG1, TWSG1, PSMD2, TPM4, STARD4, IER2, TBK1, TPX2, ACLY,
XPOT, CALM1, SPRED2, RPS21, ROCK1, ANXA1, CCT4, RRM2, MIS18BP1, PTMS, VDAC1, CYP51A1, USP14, CCT2, P3H2, TUBB4B, MTPN, USP1, HSPB1, ATP5F1B, RECQL, SLC36A4, GCG, KDM5A, PABPC4
